# Microcystin-LR-0.07 uM in DMSO-Rat-Primary rat hepatocytes-1d

Organism: Rattus norvegicus
Source: Enrichr library DrugMatrix
Set type: genes differentially expressed in rat or human cells and tissues after a compound
Resource: https://ntp.niehs.nih.gov/drugmatrix/

Up-regulated or higher (271):
Ethe1, Emc3, Mrps35, Lamp2, Wbp1l, Trir, Mif, Osgin1, Tmem256, Aox1, Gclm, Rps7-ps20, Chmp5, Bri3, Tnfrsf12a, Wfdc2, Vtn, Creg1, Pon1, Cyp2a2, Serpina3m, Oser1, Atp6ap2, Cxcl11, Hsd17b6,
Vdac2, Psma4, Pgk1, Acaa2, Cidea, Etf1, Atp5mc1, Agt, Mapk6, Cideb, Gsta3, Psmd4, Apoc1, Ddi2, Psma5, Eif5, Timm8a1, Cd2ap, Ang, Hbp1, Isca2, Ube2g2, Pgam1, Rpl10a, Dohh,
Rnf10, Gbe1, Lcn2, Cyp2c6, C13h1orf115, Gadd45a, Btg2, Anapc11, Gc, Retsat, Psme4, Sars1, Psmb7, Cks2, Ubl3, Arl6ip5, Golga7, Nek9, Pnp, Ube2z, Srd5a1, Skap2, Vdac3, Dus1l, H1f0,
Lurap1l, Nsun2, Stbd1, Slc35f5, Comt, Pigr, Kmt5c, Ube2e2, Ttc1, Mgat3, Arf5, Rps15, Pah, Ppp2ca, Gpnmb, Sc5d, Rpl10, Eef1b2, Fabp1, Acadm, Gldc, Rbm10, Dnajb9, Asgr1, Psme2,
Sod2, Ibsp, Sult1e1, G6pd, F10, Ptgr1, Ndufs2, Mrpl16, Smox, Pgrmc1, Pdk1, Psmd5, Acads, Tcp1, Mrpl9, Cyp2e1, Fam107b, Usp3, Rps17, Sdhb, HSD3B, Rpl12, Ugdh, Slc3a2, Plrg1,
Smim14, Akr1a1, Rarres2, Smad5, Rps6, Npm1, Srxn1, Hnrnpf, Serpina3c, Gstp1, Acsl1, Vegfa, Ngdn, Pelo, Selenof, Churc1, Insig2, Rsad2, Clta, Abcc2, Tardbp, Prelid1, Aldh16a1, Slc40a1, Depp1,
Fam162a, Apcs, Lypla2, Akr7a3, Arap1, Rpl35a, Rbis, Irf7, Lgals3, Rbm3, Stk38, Srsf5, Hsd3b7, Gclc, Egln3, Tsen34, Zwint, Slc2a2, Xpo1, Plin3, Atp6v0b, LOC100125365, P4ha2, Fth1, Nme1,
Txn1, Mrpl43, Pmvk, Papola, Adh1c, Nifk, Tubb4b, Ubxn6, Mgat1, Psmb4, Araf, Ahcy, Glul, Cxxc5, Rpp14, Cox18, Dnpep, Pck1, Slc16a3, Rab5if, Dnase2b, Akr1c14, Hrg, Clcc1, Mterf4,
Naxd, Fetub, Cd63, Tsku, Pcbp1, Cdkn1a, Slc22a1, Rpl6, Pole4, Dio3, Hmox1, Rnh1, Swi5, Pabir1, Anxa2, Adam15, Cxcl9, Slc2a1, Rnase4, Cyp3a23-3a1, Egln1, Cnppd1, Dynll2, Tmem176a, Ostf1,
Tmed2, Pacc1, Tes, Adprs, Bnip3l, Map2k5, Mrpl28, Gsta2, Lrrc42, Ugp2, Canx, Shmt2, Cstb, Comtd1, Srsf11, Gsr, Mrps18b, Ccng1, Cyp3a18, Rps11, Kcna2, Tfam, Zfp36l1, Itih4, Auh,
Cyp1a2, Psmb10, Ldhal1, Hp, Plg, Gstt3, Anp32a, Fbxo7, Hspb8, Atf3, Cdv3l1, Ptpn21, Nop53, Itgb1, Ppp1r3c, Sorbs2, Hspa8, Tbca, Klf6, Uqcrh, Lgals8

Down-regulated or lower (329):
A2m, Abhd17c, Acsl4, Acta1, Acta2, Adora3, Adtrp, Agl, Agrn, Aifm1, Akr1d1, Alad, Alb, Alcam, Aldh3a2, Ankrd13c, Anxa1, Anxa5, Ap2m1, Apoa1, Apoa2, Apoe, Arhgap21, Arhgef7, Arl2bp,
Armc10, Atp5f1a, Atp5f1d, Atp5mc3, Atp5po, Atp6v0e2, Avpr1a, Babam2, Bcap31, Bckdhb, Bex3, Brox, Bsg, Btf3, Bud23, Bzw1, C1h11orf58, C4bpa, C4bpb, Ca3, Calm2, Calm3, Carhsp1, Cavin3, Ccl2,
Ccn2, Cd14, Cd276, Cdc42, Cdh1, Cdh17, Cdipt, Cebpd, Cfl1, Chmp6, Ckap5, Clu, Cnn3, Coa5, Col4a1, Col4a5, Commd8, Cops9, Copz1, Cox19, Cox5a, Cox7a2l, Cp, Cpb2, Cpne3,
Cr1l, Creld2, Ctsc, Ctsl, Cuta, Cyb5a, Cycs, Cyp2c22, Dcakd, Ddx39a, Ddx42, Decr1, Degs1, Dis3l, Dlat, Dpagt1, Dpm2, Dstn, Dync1i2, Dync1li2, Dynll1, Ebpl, Echdc2, Eci3, Ehd1,
Eif2s2, Eif3g, Eif4e2, Eif4ebp1, Eif4g2, Eif5b-ps1, Epcam, Erp29, Esam, Fam98a, Fbxl5, Fbxw5, Fermt2, Fhl2, Fkbp1a, Flna, Galnt2, Gamt, Gda, Glod5, Gnb1, Grhpr, Gspt1, Gstm1, Guk1,
Gusb, Hbs1l, Hexa, Hif1a, Hmgn1, Hmgn3, Hnrnpk, Hprt1, Hspa5, Hspe1, Il15, Ilk, Itih3, Itm2c, Itpa, Kdelr2, Ldha, LOC100910973, LOC120101643, LOC685548, Lsr, Macroh2a1, Man2a1, Manf, Maob,
Marcksl1, Mbd3, Mfge8, Mgmt, Mgst1, Minpp1, Mmp14, Mpc1, Mrpl17, Mrpl52, Mrps12, Mrps30, Mrps33, Mtarc2, Myadm, Myh9, Nap1l4, Naxe, Ndufa5, Ndufb11, Nedd4, Nedd8, Net1, Nfe2l2, Cbfb,
Nipsnap1, Nipsnap3a, Nlgn2, Nme2, Nme3, Nnt, Nr0b2, Nradd, Nsdhl, Nudt21, Orm1, P4hb, Palm2akap2, Papss2, Pawr, Pcolce, Pdia3, Pdia4, Pdlim1, Pdlim5, Pecr, Pfdn2, Pgap6, Phb2, Pigu,
Pitpnb, Plaat3, Plbd2, Plcg1, Poglut1, Polr2g, Pon2, Ppif, Prdx1, Prdx2, Prkd3, Prph, Psmb2, Psmb3, Psmb9, Psmc1, Psmd2, Psmd6, Psme1, Psmg1, Ptprj, Pts, Pyroxd2, Rab11a, Rab11b,
Rab11fip5, Rack1, Rbbp7, Rbm8a, Rbp1, Rbpms, Rbpms2, Reep6, Rexo2, RGD1309362, RGD1561181, RGD1564906, RGD1565157, Rhoc, Rnls, Rnpep, Rpl23, Rpl29, Rpl32, Rpl39, Rps10, Rps19, Rps20, Rps3a, Rps8,
Rraga, Rrp7a, S100a16, Sdcbp, Sdhd, Sec11a, Serpina10, Serpinb9, Sft2d2, Sgta, Skic8, Slc22a18, Slc25a3, Slc38a4, Smpd1, Sms, Snn, Snrpel1, Snw1, Snx3, Sod1, Sox4, Sparc, Spp2, Sptbn1,
Srm, Ssr2, St3gal6, Stmn1, Stt3b, Stx4, Sub1, Suclg1, Sumo3, Tacr1, Tagln, Tagln2, Tars1, Tceal9, Tgif1, Tgm2, Tjp1, Tle5, Tln1, Tm4sf4, Tm9sf2, Tmbim6, Tmed10, Tmem128, Tmem222,
Tmem254, Tmod3, Tmpo, Tnc, Tpm4, Tprg1l, Tpt1, Trak2, Tram1, Trappc1, Tsc22d1, Tst, Ttyh3, Ube2l6, Ube2r2, Ubr7, Uckl1, UGT1A6, Ugt2b15, Upb1, Urah, Vim, Vps25, Vps29, Wdr1,
Wdr36, Wdr83os, Xpo7, Zfand6
